Organism: Homo sapiens
Source: CM4AI KOLF21J CRISPRi Gene Perturbation Atlas, Harmonizome

Up-regulated genes (345):
CXCL5 NDST3 BRME1 SLC28A1 LIG4 PRDM6 GYPE LORICRIN PTPN5 THAP10 SAFB NTRK3 ITGBL1 XKRX CCDC167 C7orf33 DRD5 PRRG2 NOS3 MDGA2 SLC34A2 OR2H2 MPPED1 TMIGD3 LINGO3
F7 ABHD3 DNAH10 HIGD1B TMEM25 ZC3H11A HYPK CHST4 HMGCS1 ZNF329 SYT10 UCHL5 FNDC10 ADORA1 GGT1 SP140L ABO SRSF8 FHDC1 MS4A6E TNNI1 RRP8 PHKG1 ANKDD1B BCL2L15
PIGW ACMSD DNAJB2 HSD17B2 ANO7 STMN2 GRAP AGT CC2D1B SEC14L2 BSN RETSAT IKZF5 PANX2 SOX10 PID1 EMILIN3 TGFA ARHGDIG DNAH7 SPHKAP GLIS3 FIBCD1 ANGPT4 KCNQ4
PCDH19 SMIM10L2A ARHGAP44 RAD21L1 GPD1L ENG COX18 ANKFN1 G0S2 LRRC56 RAD9A ARHGAP24 TSPYL2 MTARC2 UPP2 CLDN6 ABCC9 NFKBIA PPEF1 NIPAL2 FOXL2NB KIF26B ASMT PLPPR1 NUDT4B
HTR1B LSM11 CUBN GJB7 IGFL4 CYP46A1 SNAPIN LTBR ZMYND15 SMC1B PRDM11 SPR SYT3 C11orf16 SFRP2 RAI2 SNAP25 SLC15A3 TSPAN5 RASGRF2 KCP TNFRSF10A PTGR3 PIK3CB FRMPD3
SLCO2A1 CA7 PLAU SEMA3C TMEM215 LIMS2 SLC16A14 GFY MATN3 INSM1 SYCE3 ARRDC1 GPR87 C20orf144 EMILIN2 PRRG1 NLRX1 MYL3 SIGMAR1 RASSF7 SAPCD1 PLCXD3 TDRKH GOLGA6C FAM50B
TBKBP1 NPNT RASSF5 CDC42BPG BCL2L10 SPATA21 NPAT CFAP44 TRIM17 AP5B1 CYP2B6 ANXA13 PPP2R2C KCNJ11 JAK2 ZSWIM3 GCLC MLXIP ACVR2B ARID5B ZNF823 CDK3 APOBEC3D TMEM117 SLC35F4
SHROOM1 FBXL22 SEPTIN4 STUM RGPD3 GPR162 TTC36 ALDH16A1 ATAD3C ARHGAP6 RDH16 GNG3 IKBKE NOMO2 FANCD2OS PTGDS NTRK2 CBLIF C1QTNF2 DIABLO SLC37A2 TMIE TMEM220 ZNF593 CNPPD1
NCR1 NOS1 SLFNL1 SLC25A35 COL21A1 GPHA2 ZNF841 ICE2 CHL1 ACHE DECR2 AQP4 BORA CLC TRIM72 MICAL2 PYY ELFN2 CHD1L OSCAR JRKL SCD5 THAP3 RBP4 CAMKK1
BLOC1S3 GFAP CLASRP SYNPR OTX1 CACNB1 ATXN7L3 C1orf226 RGS20 KCNH4 NAT2 ILDR1 ETFB NECAB3 CASC3 C1orf210 NDNF TRPC5 RC3H1 SEC24A CRTC2 CIPC CR1 KIF25 MTTP
SFN MDH1B METTL25B IBA57 PKD1L3 LRP2 ZNF460 IRAK2 MYO7A PRRT1 ODAD1 C19orf44 TPTE2 ZNF2 CENPB PTAFR CFAP119 TRPV4 IZUMO2 TUBA8 LTB CRB3 ADCK2 GPR20 IDO2
C6orf132 TAMALIN CCDC110 TMEM233 KIAA0513 TM7SF2 OLFML1 ABHD11 ERFE SULF1 NDRG1 FGD3 SPDYE16 ZNF687 WDR31 PCDH7 TEF H3-7 CDH13 ZNF157 NME9 ALKBH3 TEKTIP1 DPPA5 PMVK
BTN3A2 F2RL2 PCSK7 TMEM127 CST6 LRRC7 PCDHB14 SLC47A1 LGR6 MFSD6 GJD2 GNB3 TDRD5 PPP2R5B GCSAM IRF7 KCNJ4 H3C1 NRP1 ZNF343 BEND4 DYNLT5 FNDC7 POLR1B CD248
CCNE2 GRK7 ALOX5 SGMS2 SLC26A6 ZSCAN29 SLC46A1 GUCY1A2 PCDHGB4 PWWP2A GUCY2D LETM2 HSD17B3 NID2 TMEM129 CORO2B SLCO5A1 SLC8A1 GPS1 CYP39A1

Silenced gene: ADGRB1
